Set: CACNB2
Species: Homo sapiens
Database: Harmonizome dataset LINCS L1000 CMAP CRISPR Knockout Consensus Signatures
Description: calcium channel, voltage-dependent, beta 2 subunit. This gene encodes a subunit of a voltage-dependent calcium channel protein that is a member of the voltage-gated calcium channel superfamily. The gene product was originally identified as an antigen target in Lambert-Eaton myasthenic syndrome, an autoimmune disorder. Mutations in this gene are associated with Brugada syndrome. Alternatively spliced variants encoding different isoforms have been described. [provided by RefSeq, Feb 2013] (NCBI Entrez Gene Database, 783)
Link: https://ncbi.nlm.nih.gov/gene/783
Set type: gene perturbation
Association: gene-gene associations by differential expression of gene A following perturbation of gene B
Measurement: gene expression by L1000 assay

Increased expression (250):
DNAJA3, S100A9, MAP7, S100A8, HTRA1, XIC, CTSD, TNNT1, CA2, COG7, SLPI, RTN2, DNAJC12, CRABP2, KAZN, XPO7, PLK2, PXDN, SCGB2A1, AQP3, FABP5, PTK2B, GAS1, ANXA6, CHAC1,
TPM4, BEX3, OLFML2A, RHOBTB3, BCAT2, IFITM3, NVL, CITED2, TRIP6, NOTCH1, NOP16, STK10, ARG1, AZGP1, FOLR1, TENT5A, PPIF, HSD11B2, NPIPB3, CXCL12, CRK, KLK7, PDLIM2, CHI3L1, CLTB,
RNF167, LCN2, MBOAT7, TIMP3, SLC39A8, PPL, DYNLL1, WASL, ZYX, BAMBI, NR2F2, PEG10, KHDRBS3, PEG3, SLC38A2, PPM1H, NFKB1, MMP9, TARP, BASP1, SIX1, ACTN4, CD320, ATP6V1B1, RND3,
CDH11, DDX11, AUTS2, RALA, SNAI2, GADD45A, HLA-DQA1, CACNA2D2, PDAP1, RET, SLC27A2, BAX, TRAPPC6A, CTNND1, ATF3, CAPG, RGS16, P3H2, FST, BPI, CREB1, PAM16, CYB5A, DNMT3A, RASGRP1,
PTGER4, TPBG, DEFA4, CGA, RAP1GDS1, PKM, ID4, ARID4A, S100A12, CCN5, CLIP2, ASCL1, RXYLT1, CXCL10, PTPRC, SUPV3L1, CDYL, SPRY4, PPP1R15A, SRM, BPHL, KLF4, QPRT, TRIB2, PHLDA2,
SCNN1B, IFRD2, CCT2, SERPINH1, MMP8, IER5, COBL, PIEZO2, SGK1, CTH, ENO1, FOS, SOCS2, TARBP1, TGM1, TSPAN12, CRYAB, CD177, NDEL1, KLK8, RGS1, BBOX1, MYLIP, CBS, ATXN10,
AMOTL2, VCAM1, CSTA, ESR1, HSPA1A, CEACAM8, UBE2G2, CAPN1, KCNAB2, SGCE, PIEZO1, IFITM1, PARD3, DCN, CFB, FSCN1, NUAK1, SMPDL3A, CYB5R1, ST3GAL4, SIX2, MUC16, COXFA4L2, TNFAIP6, FCN1,
MYO1B, EMX2, SEMA3B, TOX3, SPINT1, RANBP9, RPL26L1, CDA, SPOCK2, UBFD1, PRMT1, STK38, ZNF512B, SFRP4, MAST4, CAST, SLC44A4, ARF3, DHCR24, CLGN, PPP2CB, PUDP, KLK5, ABHD17A, NDUFA7,
ELL2, ARPC1B, DENND5A, IFITM2, DNAJC7, PON3, ESRP2, IFRD1, BYSL, FGFR3, SHMT2, CELSR2, ECM1, ADAMTS1, SCO2, BAG1, GFRA1, PFDN6, ZNF593, PRSS8, LSP1, AKAP9, GBP1, HSPA9, RAP1GAP2,
IRX5, CLDN3, TACSTD2, ALOX5AP, PPID, NXN, GUSBP3, MAP2K1, DENND2B, PPT2, ETS2, PCSK6, TMED9, SLC38A1, CLCA4, CALML5, PGAM1, RAB17, THBS1, RAB5IF, FUS, ARL4C, VAMP8, GNB2, SH3BGR

Decreased expression (250):
RPS4Y1 AKR1C3 MGP ALDH1A1 MAOA KDM5D CTSZ ZBTB18 SYNM LGALS4 CYP1B1 IGFBP5 ASPH EIF1AY TM4SF4 NTS OLFM4 FHL1 MYH11 REG1A BMP4 TXNIP SPINK1 DEFA5 PRKCA
DES SNAP25 AMIGO2 CES1 COQ8A AKR1B10 PLN VWF REG3A DKK1 TESC ALDH2 A2M FUCA1 F5 ABCC3 HOXC6 APLP2 SPOCK1 AZF1 ZFP36L2 TBL1XR1 KCNJ16 AKAP7 NFIB
F13A1 PLA1A ACSL1 GOLM1 PCP4 PCSK5 PLA2G2A SRC RGS5 KCNAB1 RAMP1 MDK CD163 TMEM106B SCD TM4SF20 ANXA1 KRT20 BHLHE41 LYZ PDCD4 DUOX2 ACSL5 LRRN3 NRN1
ACSL4 CIAO3 ANO1 DEFA6 ATP1A2 NIPSNAP2 LMO3 PRAME CMPK1 TPM2 PTBP2 TM9SF3 FABP6 LUC7L3 ADA MAB21L2 RNF128 PRKDC RDH11 CNN1 ZDHHC6 RARRES1 RTN1 BBX PNISR
SERPINB9 EFR3A GALNT10 PLAAT3 PMEPA1 ZBTB16 MYBPC1 MICU2 SMAD2 NDP GOLGA8A ALDH1A3 LAMC2 ARG2 SSBP2 PLCB1 HSPB7 GALNT12 MMP7 ACKR1 GRK5 SULT1C2 CADM1 MAGED1 SLC7A7
TMC5 ADAM9 TMX4 ST3GAL5 CD209 ACTG2 MTMR11 TG PLTP APOB TGM2 SPA17 EIF5B CDK5RAP3 HOXB6 SCRG1 TWF1 SI STEAP1 BUB3 PAX5 CPQ TMEM135 JPT2 THYN1
CYP3A5 SAT1 TSHR VTCN1 SCGB1A1 HGSNAT CCL18 UNC45A TXNDC9 NMU DSTN NCOA3 SLC3A1 TNFAIP8 ACO1 ZNF589 MYO5C GLUD1 DHRS11 USH1C GRIA2 CHRDL1 UBE2E3 PTCH1 C1S
TOB1 NUDT11 HOXB7 UAP1 TNS1 SPAST PLCB4 CEP170 FAM111A ARHGEF40 CFD ITGA5 SPARC VSNL1 CALML4 MAP3K7CL SERINC5 RUBCNL VPS72 CA9 ZNF443 MMD CDH17 TXLNA ENO2
MERTK GPRC5B HMGB1 PDIA4 IL27RA ANP32E FEZ1 HAND2-AS1 EPS8 RAB2A PDE8B PGC NPM3 PLOD2 ZNF423 DPYSL3 GPX2 PRR15L CRYBG3 DHRS3 RCBTB1 RALGPS1 JAG1 GIMAP5 IKBKE
LMOD1 CCR1 EIF2AK2 PLSCR4 OGFOD3 GYG2 UCP2 NKAPD1 SHTN1 CROCCP2 NPAT POSTN ANKRA2 REG1B RBM3 CD52 RAB11A HEBP2 ACACA THAP12 GPRASP1 FOXF1 MYL2 CD1B DDHD2
